Organism: Homo sapiens
Source: Harmonizome dataset NIBR DRUG-seq U2OS MoA Box Gene Expression Profiles
Set type: drug perturbation
Association: gene-drug perturbation associations by differential expression of gene following drug perturbation
Measurement: gene expression by RNA-seq

Increased expression (6):
- RPL37A (ribosomal protein L37a)
- ANAPC11 (anaphase promoting complex subunit 11)
- LGALS3BP (galectin 3 binding protein)
- RPS3 (ribosomal protein S3)
- RHOT2 (ras homolog family member T2)
- TUBB (tubulin beta class I)

Decreased expression (8):
PTDSS1 DNAJA2 BNIP2 CNIH1 MTHFD2 OXA1L GNG12 RPS6

Gene set: BA-55-OU30_10uM
Dose=10uM, 6-[(1E,3E,5E,7E)-8-[(2R,3S,4S,5S)-3,4-Dihydroxy-2,4,5-trimethyloxolan-2-yl]-7-methylocta-1,3,5,7-tetraenyl]-4-methoxy-5-methylpyran-2-one, Inhibitor of mitochondrial ATPase targeting ATP5F1B (Novartis, 12303281)
Link: https://pubchem.ncbi.nlm.nih.gov/compound/12303281
